Set: Decitabine_LS 180
Species: Homo sapiens
Database: Harmonizome dataset Tahoe Therapeutics Tahoe 100M Perturbation Atlas
Description: Decitabine perturbation in LS 180 cell line (Tahoe Therapeutics)
Set type: drug perturbation
Association: gene-drug perturbation associations by differential expression of gene following drug perturbation
Measurement: gene expression by RNA-seq

Increased expression (100):
- HSPA5 (heat shock protein family A (Hsp70) member 5)
- LOC112694756 (uncharaterized LOC112694756)
- MUC6 (mucin 6, oligomeric mucus/gel-forming (gene/pseudogene))
- HSP90AB1 (heat shock protein 90 alpha family class B member 1)
- EEF2 (eukaryotic translation elongation factor 2)
- HSPD1 (heat shock protein family D (Hsp60) member 1)
- RPL3 (ribosomal protein L3)
- PIGR (polymeric immunoglobulin receptor)
- TXNIP (thioredoxin interacting protein)
- DSPP (dentin sialophosphoprotein)
- P4HA1 (prolyl 4-hydroxylase subunit alpha 1)
- SLC12A2 (solute carrier family 12 member 2)
- SPTBN1 (spectrin beta, non-erythrocytic 1)
- ITGA6 (integrin subunit alpha 6)
- ANXA2 (annexin A2)
- PPP2R2A (protein phosphatase 2 regulatory subunit Balpha)
- FTH1 (ferritin heavy chain 1)
- AHNAK (AHNAK nucleoprotein)
- PABPC1 (poly(A) binding protein cytoplasmic 1)
- MUC5AC (mucin 5AC, oligomeric mucus/gel-forming)
- KRT8 (keratin 8)
- PTBP3 (polypyrimidine tract binding protein 3)
- MDM2 (MDM2 proto-oncogene)
- EPCAM (epithelial cell adhesion molecule)
- KIF5B (kinesin family member 5B)
- FAT1 (FAT atypical cadherin 1)
- ABHD2 (abhydrolase domain containing 2, acylglycerol lipase)
- HSP90AA1 (heat shock protein 90 alpha family class A member 1)
- YWHAZ (tyrosine 3-monooxygenase/tryptophan 5-monooxygenase activation protein zeta)
- RNF43 (ring finger protein 43)
- KRT18 (keratin 18)
- ATP1B1 (ATPase Na+/K+ transporting subunit beta 1)
- GOLGA4 (golgin A4)
- TMSB4X (thymosin beta 4 X-linked)
- HNRNPA1 (heterogeneous nuclear ribonucleoprotein A1)
- EIF3A (eukaryotic translation initiation factor 3 subunit A)
- RREB1 (ras responsive element binding protein 1)
- MED13L (mediator complex subunit 13L)
- PKM (pyruvate kinase M1/2)
- LDHA (lactate dehydrogenase A)
- PTMA (prothymosin alpha)
- CEMIP (cell migration inducing hyaluronidase 1)
- WDR45B (WD repeat domain 45B)
- RBPJ (recombination signal binding protein for immunoglobulin kappa J region)
- PELI1 (pellino E3 ubiquitin protein ligase 1)
- MATR3 (matrin 3)
- ENO1 (enolase 1)
- UBE2H (ubiquitin conjugating enzyme E2 H)
- TNFRSF10B (TNF receptor superfamily member 10b)
- ITPR2 (inositol 1,4,5-trisphosphate receptor type 2)
- FAM13A (family with sequence similarity 13 member A)
- H1-0 (H1.0 linker histone)
- CANX (calnexin)
- HDLBP (high density lipoprotein binding protein)
- EREG (epiregulin)
- PRSS3 (serine protease 3)
- DSCAM (DS cell adhesion molecule)
- GPHN (gephyrin)
- KMT2E (lysine methyltransferase 2E (inactive))
- HNRNPU (heterogeneous nuclear ribonucleoprotein U)
- SLC7A11 (solute carrier family 7 member 11)
- RHPN2 (rhophilin Rho GTPase binding protein 2)
- RPS6 (ribosomal protein S6)
- IQGAP1 (IQ motif containing GTPase activating protein 1)
- ANKRD11 (ankyrin repeat domain 11)
- RNF145 (ring finger protein 145)
- KTN1 (kinectin 1)
- ACTR2 (actin related protein 2)
- TXNRD1 (thioredoxin reductase 1)
- WAC (WW domain containing adaptor with coiled-coil)
- DSG2 (desmoglein 2)
- S100A6 (S100 calcium binding protein A6)
- TPD52 (tumor protein D52)
- TNS4 (tensin 4)
- TPM3 (tropomyosin 3)
- TAF15 (TATA-box binding protein associated factor 15)
- APP (amyloid beta precursor protein)
- SERINC5 (serine incorporator 5)
- RAD21 (RAD21 cohesin complex component)
- PTPRR (protein tyrosine phosphatase receptor type R)
- EHF (ETS homologous factor)
- CD46 (CD46 molecule)
- PRRC2C (proline rich coiled-coil 2C)
- ATP1A4 (ATPase Na+/K+ transporting subunit alpha 4)
- CDK6 (cyclin dependent kinase 6)
- ATP5F1B (ATP synthase F1 subunit beta)
- KCNK1 (potassium two pore domain channel subfamily K member 1)
- UBA6 (ubiquitin like modifier activating enzyme 6)
- PNISR (PNN interacting serine and arginine rich protein)
- PTGES3 (prostaglandin E synthase 3)
- PDIA3 (protein disulfide isomerase family A member 3)
- EIF4G2 (eukaryotic translation initiation factor 4 gamma 2)
- TPI1 (triosephosphate isomerase 1)
- TMEM123 (transmembrane protein 123)
- FERMT1 (FERM domain containing kindlin 1)
- EZR (ezrin)
- CTNNA1 (catenin alpha 1)
- KDM3A (lysine demethylase 3A)
- ACTN4 (actinin alpha 4)
- MYO10 (myosin X)

Decreased expression (100):
TPT1, VCL, RPS3, CD55, RPL37A, RPS29, RPLP2, EXT1, RPS12, RPS19, GMDS, S100P, GAPDH, RPL31, ZSWIM6, BTBD9, RPS13, RPL36, POF1B, PTPRB, FTL, ISG15, RPS11, PDLIM5, PTPRK,
SLCO1B3-SLCO1B7, RPS23, RPS27A, INTS6, RPS24, TMSB10, RPS17, RPL28, RPL26, RPL18, EFNB2, LAMA4, RPL13A, USP53, RPL7A, RPL37, RPS25, IFRD1, MAML3, EGFR, MBNL1, RPL32, CDK13, MKNK2, RPL27,
HERC4, ASPH, NDRG1, SLC5A3, RPL23, IER3, CYP3A5, CATSPERB, RPS15, GBE1, TTC3, RPL36A, ATXN1, MT2A, EGR1, S100A10, FNIP1, CADPS2, MBD5, MARCHF3, HNRNPH1, SLC38A2, COG6, ZCCHC7, SLC35F3,
RPL38, RPL9, NABP1, PRG2, SAMD4A, AEBP2, ANXA1, ENO2, MRPS6, RAPGEF2, BACE2, CCSER1, SLC10A7, TUFT1, DCBLD2, TIAM2, RNF217, MYO1E, RPL5, IARS1, KLF5, RAD51B, NPAS2, KDM4C, LARP1B
